Organism: Homo sapiens
Source: Harmonizome dataset Tahoe Therapeutics Tahoe 100M Perturbation Atlas
Set type: drug perturbation
Association: gene-drug perturbation associations by differential expression of gene following drug perturbation
Measurement: gene expression by RNA-seq

Increased expression (100):
- HSP90AA1 (heat shock protein 90 alpha family class A member 1)
- TOP2A (DNA topoisomerase II alpha)
- MKI67 (marker of proliferation Ki-67)
- CENPF (centromere protein F)
- GAPDH (glyceraldehyde-3-phosphate dehydrogenase)
- SPTBN1 (spectrin beta, non-erythrocytic 1)
- NPM1 (nucleophosmin 1)
- EEF2 (eukaryotic translation elongation factor 2)
- CALM2 (calmodulin 2)
- PABPC1 (poly(A) binding protein cytoplasmic 1)
- SMC4 (structural maintenance of chromosomes 4)
- PTMA (prothymosin alpha)
- SGO2 (shugoshin 2)
- HMMR (hyaluronan mediated motility receptor)
- HSPA8 (heat shock protein family A (Hsp70) member 8)
- SET (SET nuclear proto-oncogene)
- ASPM (assembly factor for spindle microtubules)
- FLNA (filamin A)
- PRELID2 (PRELI domain containing 2)
- TPX2 (TPX2 microtubule nucleation factor)
- TRIO (trio Rho guanine nucleotide exchange factor)
- EIF3A (eukaryotic translation initiation factor 3 subunit A)
- CKAP2 (cytoskeleton associated protein 2)
- NUCKS1 (nuclear casein kinase and cyclin dependent kinase substrate 1)
- PRC1 (protein regulator of cytokinesis 1)
- CSNK1A1 (casein kinase 1 alpha 1)
- SRRM2 (serine/arginine repetitive matrix 2)
- CALU (calumenin)
- IGFBP3 (insulin like growth factor binding protein 3)
- ACTR2 (actin related protein 2)
- UBC (ubiquitin C)
- CKAP5 (cytoskeleton associated protein 5)
- MYH9 (myosin heavy chain 9)
- H1-4 (H1.4 linker histone, cluster member)
- NUSAP1 (nucleolar and spindle associated protein 1)
- RPL4 (ribosomal protein L4)
- APOLD1 (apolipoprotein L domain containing 1)
- CANX (calnexin)
- SPAG9 (sperm associated antigen 9)
- HSP90AB1 (heat shock protein 90 alpha family class B member 1)
- RPL32 (ribosomal protein L32)
- KIF5B (kinesin family member 5B)
- HNRNPA2B1 (heterogeneous nuclear ribonucleoprotein A2/B1)
- RPS6 (ribosomal protein S6)
- CPNE1 (copine 1)
- MCL1 (MCL1 apoptosis regulator, BCL2 family member)
- PTPN11 (protein tyrosine phosphatase non-receptor type 11)
- CXCL8 (C-X-C motif chemokine ligand 8)
- ABL1 (ABL proto-oncogene 1, non-receptor tyrosine kinase)
- BIRC2 (baculoviral IAP repeat containing 2)
- COG5 (component of oligomeric golgi complex 5)
- GPR107 (G protein-coupled receptor 107)
- GOLGB1 (golgin B1)
- HNRNPA1 (heterogeneous nuclear ribonucleoprotein A1)
- PRRC2C (proline rich coiled-coil 2C)
- HSPD1 (heat shock protein family D (Hsp60) member 1)
- ZNF292 (zinc finger protein 292)
- SBNO1 (strawberry notch homolog 1)
- BABAM2 (BRISC and BRCA1 A complex member 2)
- FANCD2 (FA complementation group D2)
- APLP2 (amyloid beta precursor like protein 2)
- EIF1 (eukaryotic translation initiation factor 1)
- PANX1 (pannexin 1)
- NAMPT (nicotinamide phosphoribosyltransferase)
- CEP192 (centrosomal protein 192)
- GOLGA4 (golgin A4)
- DEK (DEK proto-oncogene)
- MYH10 (myosin heavy chain 10)
- OGA (O-GlcNAcase)
- RNMT (RNA guanine-7 methyltransferase)
- SAMD8 (sterile alpha motif domain containing 8)
- KIF23 (kinesin family member 23)
- SEPTIN10 (septin 10)
- DIAPH3 (diaphanous related formin 3)
- PDS5B (PDS5 cohesin associated factor B)
- ANXA1 (annexin A1)
- NR4A3 (nuclear receptor subfamily 4 group A member 3)
- RACGAP1 (Rac GTPase activating protein 1)
- CEP250 (centrosomal protein 250)
- HP1BP3 (heterochromatin protein 1 binding protein 3)
- NCAPG (non-SMC condensin I complex subunit G)
- TMF1 (TATA element modulatory factor 1)
- SIK3 (SIK family kinase 3)
- FANCC (FA complementation group C)
- RPL5 (ribosomal protein L5)
- HNRNPC (heterogeneous nuclear ribonucleoprotein C)
- AP3B1 (adaptor related protein complex 3 subunit beta 1)
- TAF1D (TATA-box binding protein associated factor, RNA polymerase I subunit D)
- TPM3 (tropomyosin 3)
- SSH2 (slingshot protein phosphatase 2)
- NONO (non-POU domain containing octamer binding)
- SP3 (Sp3 transcription factor)
- PJA2 (praja ring finger ubiquitin ligase 2)
- USP47 (ubiquitin specific peptidase 47)
- KIF20B (kinesin family member 20B)
- OGT (O-linked N-acetylglucosamine (GlcNAc) transferase)
- ARHGEF12 (Rho guanine nucleotide exchange factor 12)
- TMPO (thymopoietin)
- NAP1L4 (nucleosome assembly protein 1 like 4)
- BDP1 (BDP1 general transcription factor IIIB subunit)

Decreased expression (100):
ZC3HAV1, TMSB10, FNDC3B, LDHA, RIGI, LRRFIP1, SERPINE2, PNRC1, PALM2AKAP2, CALM1, MT2A, LOC112694756, ANGPTL4, ATXN1, HSP90B1, PRR16, ZBTB20, SIPA1L3, MAP3K5, LRCH3, DST, ZSWIM6, RPLP1, IMMP2L, AHNAK,
PNISR, GPC6, CD55, PKM, MTHFD1L, EGR1, PYGL, DDX17, DENND5B, FTH1, HMGA2, TAS2R14, N4BP2L2, PLOD2, MYO9B, SVIL, PCED1B, KCNMA1, SH3KBP1, ERC2, TIMP1, CBFA2T2, FNDC3A, SMAP1, AGAP1,
DPYD, TPT1, SCAPER, AKAP13, PMEPA1, DSCAM, MED13, PRSS23, STRN3, NALCN, BICD1, PDCD6IP, DIP2B, TANC2, DLGAP4, RPL35A, KPNB1, RNF213, IGF2, B2M, SLC25A37, ATG7, FMNL2, SLC4A7, SMURF2,
EGFR, UBE2K, ZMYND8, NPAS2, LAMA5, CAMK2D, GNAS, KIAA1549L, DTNA, AKAP10, UBE2E1, RAI14, FTL, MARCKS, VIM, RSRC1, ANKHD1, MBNL1, ZC3H12B, MYOF, BTG1, ANXA2, HLA-A, THSD4, TUT7

Gene set: Daptomycin_SW 1271
Daptomycin perturbation in SW 1271 cell line (Tahoe Therapeutics)
